Gene set: BRD-K76401790_JNK-IN-5A_MCF7_24_h_0.12_um
Species: Homo sapiens
Database: Harmonizome dataset LINCS L1000 CMAP Signatures of Differentially Expressed Genes for Small Molecules
Set type: small molecule perturbation
Association: gene-small molecule associations by differential expression of gene following small molecule perturbation
Measurement: gene expression by L1000 assay

Increased expression (81):
- 1060P11.3
- ABCC5 (ATP binding cassette subfamily C member 5)
- ABCG1 (ATP binding cassette subfamily G member 1)
- ACSL1 (acyl-CoA synthetase long chain family member 1)
- AKAP8L (A-kinase anchoring protein 8 like)
- ATRX (ATRX chromatin remodeler)
- AURKA (aurora kinase A)
- AZGP1 (alpha-2-glycoprotein 1, zinc-binding)
- CAPN2 (calpain 2)
- CCL5 (C-C motif chemokine ligand 5)
- CCN1 (cellular communication network factor 1)
- CCN2 (cellular communication network factor 2)
- CD8A (CD8 subunit alpha)
- CDKN1A (cyclin dependent kinase inhibitor 1A)
- CENPE (centromere protein E)
- CHST2 (carbohydrate sulfotransferase 2)
- COCH (cochlin)
- CRIM1 (cysteine rich transmembrane BMP regulator 1)
- CSRP2 (cysteine and glycine rich protein 2)
- CTSL (cathepsin L)
- CXCL8 (C-X-C motif chemokine ligand 8)
- DACH1 (dachshund family transcription factor 1)
- DNTTIP2 (deoxynucleotidyltransferase terminal interacting protein 2)
- EPHA2 (EPH receptor A2)
- FOSL1 (FOS like 1, AP-1 transcription factor subunit)
- H1-2 (H1.2 linker histone, cluster member)
- H2BC21 (H2B clustered histone 21)
- H2BC4 (H2B clustered histone 4)
- HMOX1 (heme oxygenase 1)
- HSPA4L (heat shock protein family A (Hsp70) member 4 like)
- IER5 (immediate early response 5)
- IGF2BP3 (insulin like growth factor 2 mRNA binding protein 3)
- IGHM (immunoglobulin heavy constant mu)
- IL7R (interleukin 7 receptor)
- JMJD6 (jumonji domain containing 6, arginine demethylase and lysine hydroxylase)
- KIF20A (kinesin family member 20A)
- KLRK1 (killer cell lectin like receptor K1)
- LGALS4 (galectin 4)
- MAGEA12 (MAGE family member A12)
- MAGEA3 (MAGE family member A3)
- MAGEA6 (MAGE family member A6)
- MAP3K5 (mitogen-activated protein kinase kinase kinase 5)
- MBNL2 (muscleblind like splicing regulator 2)
- MTSS1 (MTSS I-BAR domain containing 1)
- NAA15 (N-alpha-acetyltransferase 15, NatA auxiliary subunit)
- NEFH (neurofilament heavy chain)
- NELL2 (neural EGFL like 2)
- NFE2L3 (NFE2 like bZIP transcription factor 3)
- NTS (neurotensin)
- P3H2 (prolyl 3-hydroxylase 2)
- PCDH9 (protocadherin 9)
- PHLDA1 (pleckstrin homology like domain family A member 1)
- PHLDA2 (pleckstrin homology like domain family A member 2)
- PLA2G2A (phospholipase A2 group IIA)
- PLBD1 (phospholipase B domain containing 1)
- PLCB4 (phospholipase C beta 4)
- PODXL (podocalyxin like)
- PRKAR2B (protein kinase cAMP-dependent type II regulatory subunit beta)
- PRR7 (proline rich 7, synaptic)
- RBM25 (RNA binding motif protein 25)
- RND3 (Rho family GTPase 3)
- RUBCNL (rubicon like autophagy enhancer)
- S100A12 (S100 calcium binding protein A12)
- S100P (S100 calcium binding protein P)
- SFN (stratifin)
- SLC6A8 (solute carrier family 6 member 8)
- SMARCA4 (SWI/SNF related BAF chromatin remodeling complex subunit ATPase 4)
- SOCS2 (suppressor of cytokine signaling 2)
- TARP (TCR gamma alternate reading frame protein)
- TCL1A (TCL1 family AKT coactivator A)
- TGFA (transforming growth factor alpha)
- TMEM158 (transmembrane protein 158)
- TMEM45A (transmembrane protein 45A)
- TNIK (TRAF2 and NCK interacting kinase)
- TRAC (T cell receptor alpha constant)
- TRD (T cell receptor delta locus)
- TRIM2 (tripartite motif containing 2)
- TUBB2A (tubulin beta 2A class IIa)
- UPF3A (UPF3A regulator of nonsense mediated mRNA decay)
- XIST (X inactive specific transcript)
- ZNF91 (zinc finger protein 91)

Decreased expression (104):
- GATM (glycine amidinotransferase)
- BACH1 (BTB domain and CNC homolog 1)
- OLFML3 (olfactomedin like 3)
- FADS1 (fatty acid desaturase 1)
- HPGD (15-hydroxyprostaglandin dehydrogenase)
- CCNF (cyclin F)
- AHR (aryl hydrocarbon receptor)
- SFRP4 (secreted frizzled related protein 4)
- ZWINT (ZW10 interacting kinetochore protein)
- MYH10 (myosin heavy chain 10)
- ESR1 (estrogen receptor 1)
- GPNMB (glycoprotein nmb)
- HES1 (hes family bHLH transcription factor 1)
- GINS1 (GINS complex subunit 1)
- MBP (myelin basic protein)
- VAT1 (vesicle amine transport 1)
- CDCA4 (cell division cycle associated 4)
- ARMCX3 (armadillo repeat containing X-linked 3)
- TFPI2 (tissue factor pathway inhibitor 2)
- HADH (hydroxyacyl-CoA dehydrogenase)
- CD99 (CD99 molecule (Xg blood group))
- ITM2A (integral membrane protein 2A)
- CPA3 (carboxypeptidase A3)
- IGFBP4 (insulin like growth factor binding protein 4)
- ADH5 (alcohol dehydrogenase 5 (class III), chi polypeptide)
- SPINK1 (serine peptidase inhibitor Kazal type 1)
- CXCL12 (C-X-C motif chemokine ligand 12)
- RARA (retinoic acid receptor alpha)
- SELENOP (selenoprotein P)
- C3 (complement C3)
- TOP2A (DNA topoisomerase II alpha)
- DCAF10 (DDB1 and CUL4 associated factor 10)
- CAPN1 (calpain 1)
- MDK (midkine)
- PLCXD1 (phosphatidylinositol specific phospholipase C X domain containing 1)
- TXNDC9 (thioredoxin domain containing 9)
- COL14A1 (collagen type XIV alpha 1 chain)
- QPCT (glutaminyl-peptide cyclotransferase)
- CAMK2N1 (calcium/calmodulin dependent protein kinase II inhibitor 1)
- OLFML2A (olfactomedin like 2A)
- SSPN (sarcospan)
- MFAP4 (microfibril associated protein 4)
- TMED10 (transmembrane p24 trafficking protein 10)
- DEPTOR (DEP domain containing MTOR interacting protein)
- IFITM1 (interferon induced transmembrane protein 1)
- GALNT6 (polypeptide N-acetylgalactosaminyltransferase 6)
- NUSAP1 (nucleolar and spindle associated protein 1)
- SCGB1D2 (secretoglobin family 1D member 2)
- SST (somatostatin)
- RBM15B (RNA binding motif protein 15B)
- CGRRF1 (cell growth regulator with ring finger domain 1)
- FABP5 (fatty acid binding protein 5)
- PLPP3 (phospholipid phosphatase 3)
- TSPAN6 (tetraspanin 6)
- AHCY (adenosylhomocysteinase)
- IL1R1 (interleukin 1 receptor type 1)
- GNPDA1 (glucosamine-6-phosphate deaminase 1)
- NREP (neuronal regeneration related protein)
- MAP2K6 (mitogen-activated protein kinase kinase 6)
- NAT1 (N-acetyltransferase 1)
- RUNX1T1 (RUNX1 partner transcriptional co-repressor 1)
- NET1 (neuroepithelial cell transforming 1)
- GALNT3 (polypeptide N-acetylgalactosaminyltransferase 3)
- RRM2 (ribonucleotide reductase regulatory subunit M2)
- KLK5 (kallikrein related peptidase 5)
- SERPINA1 (serpin family A member 1)
- CCNE2 (cyclin E2)
- TNS3 (tensin 3)
- MAPT (microtubule associated protein tau)
- ALDH3A1 (aldehyde dehydrogenase 3 family member A1)
- PACSIN3 (protein kinase C and casein kinase substrate in neurons 3)
- AKR1C3 (aldo-keto reductase family 1 member C3)
- HMGCR (3-hydroxy-3-methylglutaryl-CoA reductase)
- HAPLN1 (hyaluronan and proteoglycan link protein 1)
- MUC1 (mucin 1, cell surface associated)
- SLC24A3 (solute carrier family 24 member 3)
- UBE2C (ubiquitin conjugating enzyme E2 C)
- IGL (immunoglobulin lambda locus)
- UCP2 (uncoupling protein 2)
- MCM6 (minichromosome maintenance complex component 6)
- MTHFD2 (methylenetetrahydrofolate dehydrogenase (NADP+ dependent) 2, methenyltetrahydrofolate cyclohydrolase)
- CDK1 (cyclin dependent kinase 1)
- CDKN2C (cyclin dependent kinase inhibitor 2C)
- THBS2 (thrombospondin 2)
- TUBB (tubulin beta class I)
- WFDC2 (WAP four-disulfide core domain 2)
- ARMCX2 (armadillo repeat containing X-linked 2)
- PPP1R3C (protein phosphatase 1 regulatory subunit 3C)
- EAPP (E2F associated phosphoprotein)
- RNASE4 (ribonuclease A family member 4)
- GATA3 (GATA binding protein 3)
- FIS1 (fission, mitochondrial 1)
- TFF3 (trefoil factor 3)
- DTL (denticleless E3 ubiquitin protein ligase adapter)
- S100A6 (S100 calcium binding protein A6)
- RPS4Y1 (ribosomal protein S4 Y-linked 1)
- PCLAF (PCNA clamp associated factor)
- IGFBP5 (insulin like growth factor binding protein 5)
- JCHAIN (joining chain of multimeric IgA and IgM)
- UBE2A (ubiquitin conjugating enzyme E2 A)
- HILPDA (hypoxia inducible lipid droplet associated)
- KCNJ16 (potassium inwardly rectifying channel subfamily J member 16)
- CFB (complement factor B)
- CADM1 (cell adhesion molecule 1)
